# LJP006 PC3 24H-mitoxantrone-10

Organism: Homo sapiens
Source: Enrichr library LINCS L1000 Chem Pert
Set type: genes differentially expressed after treatment with a drug or compound
Resource: https://clue.io/

Up-regulated or higher (139):
JAM3 AMFR TSPAN13 CTSO RBP1 SELL CYP4B1 BCL11A SERPINA5 AGA MEF2C DCN CXCL13 PERP RUBCNL PEG3 SEL1L3 CLGN TUSC3 CCL20 TMEM45A MACROH2A1 PTGS1 CLEC11A COL11A1
AP3S1 RABGAP1L TCF4 TMEM47 ADA2 BCAM CD59 GNAI1 FADS2 CHI3L1 ALDH5A1 EIF5A SNCA LAPTM5 SLPI ATP10B RARRES1 PECAM1 MAGEA6 SERPINE1 ORM1 GAS6 PBX3 CPM THY1
NCK2 EGFL6 PSENEN CLCN3 SCNN1A CDH1 TXNIP SFRP4 HACD1 PTP4A2 GPX3 PON2 SERPINF1 CTBS RGCC TPGS2 ME2 TGFBI IGFBP3 IL6ST TSPAN31 PLD3 GPX1 CCN2 USP6NL
DDHD2 RRAGD ZMAT3 TBX2 RELB CTSS MAGEA3 CHPT1 TAGLN DHRS2 SLC39A6 PLAGL1 CLDN1 FMO2 NOTCH3 OPTN UCHL1 NTS MAMLD1 LAMP3 HLA-DQA1 FKBP1B COBL SECISBP2L NR4A2
NFAT5 ROBO1 CHI3L2 SNX10 PRKAR2B NID1 SELENOP TSPAN7 ATP6V1D LAPTM4B CCNF CFI PLVAP CXCR4 FOLR1 ASAH1 DRC9 SERPINA3 RBBP8 NME5 CD36 HLA-DQB1 CCL18 RPL37A PLS3
XIST AIF1 HSDL2 CTDSPL PRAME MMP9 CAV2 CCL19 HDGFL3 TMED9 ALDH1A2 OVGP1 MPP1 ABAT

Down-regulated or lower (110):
- PTGER4 (prostaglandin E receptor 4)
- RBM7 (RNA binding motif protein 7)
- BTG1 (BTG anti-proliferation factor 1)
- MAT2A (methionine adenosyltransferase 2A)
- TCN1 (transcobalamin 1)
- FOSL1 (FOS like 1, AP-1 transcription factor subunit)
- NRIP1 (nuclear receptor interacting protein 1)
- NGDN (neuroguidin)
- ZBED5 (zinc finger BED-type containing 5)
- CDCA4 (cell division cycle associated 4)
- ISG20L2 (interferon stimulated exonuclease gene 20 like 2)
- JMJD6 (jumonji domain containing 6, arginine demethylase and lysine hydroxylase)
- SMAD3 (SMAD family member 3)
- DUSP4 (dual specificity phosphatase 4)
- CREB1 (cAMP responsive element binding protein 1)
- SMAD1 (SMAD family member 1)
- KEAP1 (kelch like ECH associated protein 1)
- IGFBP6 (insulin like growth factor binding protein 6)
- CD24 (CD24 molecule)
- SRGN (serglycin)
- TRIB1 (tribbles pseudokinase 1)
- JADE2 (jade family PHD finger 2)
- TNFRSF21 (TNF receptor superfamily member 21)
- DUSP5 (dual specificity phosphatase 5)
- DUSP7 (dual specificity phosphatase 7)
- DUSP6 (dual specificity phosphatase 6)
- IER2 (immediate early response 2)
- RRAS2 (RAS related 2)
- IER3 (immediate early response 3)
- TNC (tenascin C)
- RRS1 (regulator of ribosome synthesis 1)
- ZFP36L2 (ZFP36 like 2 zinc finger CCCH-type)
- CBR3 (carbonyl reductase 3)
- ARF6 (ARF GTPase 6)
- ABCF3 (ATP binding cassette subfamily F member 3)
- PLPP3 (phospholipid phosphatase 3)
- TGIF1 (TGFB induced factor homeobox 1)
- BAG3 (BAG cochaperone 3)
- MAPK6 (mitogen-activated protein kinase 6)
- AHNAK (AHNAK nucleoprotein)
- SDC4 (syndecan 4)
- LRIG1 (leucine rich repeats and immunoglobulin like domains 1)
- CDC25B (cell division cycle 25B)
- TLE1 (TLE family member 1, transcriptional corepressor)
- KRT18 (keratin 18)
- CALB1 (calbindin 1)
- IMP3 (IMP U3 small nucleolar ribonucleoprotein 3)
- NKX3-1 (NK3 homeobox 1)
- SPTLC2 (serine palmitoyltransferase long chain base subunit 2)
- CA12 (carbonic anhydrase 12)
- EXOSC4 (exosome component 4)
- DNAJB1 (DnaJ heat shock protein family (Hsp40) member B1)
- ADNP (activity dependent neuroprotector homeobox)
- RIN2 (Ras and Rab interactor 2)
- DYRK2 (dual specificity tyrosine phosphorylation regulated kinase 2)
- USP22 (ubiquitin specific peptidase 22)
- FCGBP (Fc gamma binding protein)
- ATP1B1 (ATPase Na+/K+ transporting subunit beta 1)
- TIPARP (TCDD inducible poly(ADP-ribose) polymerase)
- SOX9 (SRY-box transcription factor 9)
- CD44 (CD44 molecule (IN blood group))
- SESN1 (sestrin 1)
- TSC22D1 (TSC22 domain family member 1)
- RGS2 (regulator of G protein signaling 2)
- OSER1 (oxidative stress responsive serine rich 1)
- HSPA8 (heat shock protein family A (Hsp70) member 8)
- NXT1 (nuclear transport factor 2 like export factor 1)
- EAPP (E2F associated phosphoprotein)
- PRKCD (protein kinase C delta)
- SFN (stratifin)
- KRT19 (keratin 19)
- ZFP36L1 (ZFP36 like 1 zinc finger CCCH-type)
- PLEKHF2 (pleckstrin homology and FYVE domain containing 2)
- SETD5 (SET domain containing 5)
- MCL1 (MCL1 apoptosis regulator, BCL2 family member)
- PHLDA1 (pleckstrin homology like domain family A member 1)
- KANK1 (KN motif and ankyrin repeat domains 1)
- ADRB2 (adrenoceptor beta 2)
- SLC5A3 (solute carrier family 5 member 3)
- MED17 (mediator complex subunit 17)
- SUV39H1 (SUV39H1 histone lysine methyltransferase)
- HNRNPDL (heterogeneous nuclear ribonucleoprotein D like)
- CDC25A (cell division cycle 25A)
- UPP1 (uridine phosphorylase 1)
- TOB1 (transducer of ERBB2, 1)
- TPBG (trophoblast glycoprotein)
- SGK1 (serum/glucocorticoid regulated kinase 1)
- TOMM70 (translocase of outer mitochondrial membrane 70)
- NIBAN1 (niban apoptosis regulator 1)
- MAFF (MAF bZIP transcription factor F)
- LDLR (low density lipoprotein receptor)
- WEE1 (WEE1 G2 checkpoint kinase)
- ZNF217 (zinc finger protein 217)
- CCNA2 (cyclin A2)
- CCNG2 (cyclin G2)
- CANT1 (calcium activated nucleotidase 1)
- SCAND1 (SCAN domain containing 1)
- TNFRSF11B (TNF receptor superfamily member 11b)
- IFI16 (interferon gamma inducible protein 16)
- NFKBIA (NFKB inhibitor alpha)
- CEBPB (CCAAT enhancer binding protein beta)
- EZR (ezrin)
- EIF5 (eukaryotic translation initiation factor 5)
- ADO (2-aminoethanethiol dioxygenase)
- CRYBG1 (crystallin beta-gamma domain containing 1)
- CXCL14 (C-X-C motif chemokine ligand 14)
- MYC (MYC proto-oncogene, bHLH transcription factor)
- DKK1 (dickkopf Wnt signaling pathway inhibitor 1)
- NET1 (neuroepithelial cell transforming 1)
- HEXIM1 (HEXIM P-TEFb complex subunit 1)
